Organism: Homo sapiens
Source: Enrichr library LINCS L1000 Chem Pert
Set type: genes differentially expressed after treatment with a drug or compound
Resource: https://clue.io/

Up-regulated or higher (66):
ASGR2, DICER1, CCR3, OGFRL1, SLC26A1, SERPINE1, NEMP1, JUN, CD36, LHCGR, IFNGR1, EPN2, TBC1D1, ABI2, XRCC4, B9D2, PGAM1, ID4, PTPN22, HNRNPA3, DTX2, LDB3, AOC2, DGCR6L, ZNF335,
DDX31, NR0B1, PPFIBP2, RPS6KB1, RIMS2, PRDM2, AGRN, AP2B1, MAPKBP1, MLLT11, CPNE6, CCDC30, OGT, ALG12, DNAJB4, MBD3, DCAF11, COPZ1, MAP4, ZNF83, CENPS, PGGT1B, ATP6V0C, EFNB2, CDHR1,
ZNF148, KCND3, CHD8, OR7A5, CAPN10, INTS9, POP4, BRCA2, AURKA, APOC4, NR4A3, AKR1B1, NR0B2, ADAM17, ATP5F1D, YME1L1

Down-regulated or lower (52):
- ACSF2 (acyl-CoA synthetase family member 2)
- ADD3 (adducin 3)
- ADGRE5 (adhesion G protein-coupled receptor E5)
- APEH (acylaminoacyl-peptide hydrolase)
- ARMCX6 (armadillo repeat containing X-linked 6)
- ASGR1 (asialoglycoprotein receptor 1)
- ATF4 (activating transcription factor 4)
- ATP5MG (ATP synthase membrane subunit g)
- ATP9A (ATPase phospholipid transporting 9A)
- BBS4 (Bardet-Biedl syndrome 4)
- CALCRL (calcitonin receptor like receptor)
- CAPRIN1 (cell cycle associated protein 1)
- CASP1 (caspase 1)
- CCDC33 (coiled-coil domain containing 33)
- CCDC40 (coiled-coil domain 40 molecular ruler complex subunit)
- CD46 (CD46 molecule)
- CD68 (CD68 molecule)
- CD7 (CD7 molecule)
- CIAPIN1 (cytokine induced apoptosis inhibitor 1)
- CIZ1 (CDKN1A interacting zinc finger protein 1)
- CLTA (clathrin light chain A)
- CMPK1 (cytidine/uridine monophosphate kinase 1)
- CNOT6 (CCR4-NOT transcription complex subunit 6)
- CPNE3 (copine 3)
- DHRS12 (dehydrogenase/reductase 12)
- DNAJA2 (DnaJ heat shock protein family (Hsp40) member A2)
- DSN1 (DSN1 component of MIS12 kinetochore complex)
- DUSP1 (dual specificity phosphatase 1)
- ESRRA (estrogen related receptor alpha)
- FAM163A (family with sequence similarity 163 member A)
- FGF2 (fibroblast growth factor 2)
- FGFR1 (fibroblast growth factor receptor 1)
- FKBP1A (FKBP prolyl isomerase 1A)
- FRMPD4 (FERM and PDZ domain containing 4)
- GATA3 (GATA binding protein 3)
- GFPT2 (glutamine--fructose-6-phosphate transaminase 2)
- GNAI3 (G protein subunit alpha i3)
- HNRNPH2 (heterogeneous nuclear ribonucleoprotein H2)
- IFNA2 (interferon alpha 2)
- IL16 (interleukin 16)
- KCNQ3 (potassium voltage-gated channel subfamily Q member 3)
- KLHDC8A (kelch domain containing 8A)
- KNG1 (kininogen 1)
- NALF2 (NALCN channel auxiliary factor 2)
- PCMT1 (protein-L-isoaspartate (D-aspartate) O-methyltransferase)
- PPIG (peptidylprolyl isomerase G)
- S100A13 (S100 calcium binding protein A13)
- SHC1 (SHC adaptor protein 1)
- STX1A (syntaxin 1A)
- TUBB6 (tubulin beta 6 class V)
- WIPF2 (WAS/WASL interacting protein family member 2)
- ZNF451 (zinc finger protein 451)

Gene list: CPD003 MCF7 24H-luteolin-10.0
